Set: SBI-0640756_SW 1271
Species: Homo sapiens
Database: Harmonizome dataset Tahoe Therapeutics Tahoe 100M Perturbation Atlas
Description: SBI-0640756 perturbation in SW 1271 cell line (Tahoe Therapeutics)
Set type: drug perturbation
Association: gene-drug perturbation associations by differential expression of gene following drug perturbation
Measurement: gene expression by RNA-seq

Increased expression (100):
TPT1 IGFBP3 PRRC2C INTS6 HSP90AB1 PTK2 ITGA2 ANGPTL4 ENO2 RPS3 FBXL7 BASP1 MT2A BICD1 RPS20 RPL31 HSP90B1 TMSB10 ABTB2 PLOD2 RAI14 BAZ1B CEP350 AHNAK2 GPC5
RPL37A RPLP1 BRD4 SMAD3 TPM4 PALM2AKAP2 DOCK5 CTIF ARHGAP21 NIPBL NFAT5 RPS12 RPL26 ITGA10 GPC6 IRAK2 ASPH FTH1 PTMA RPL9 GPBP1 ARID1B ERO1A HSP90AA1 NAV2
ARLN SHB CDC73 RPS6 ZSWIM6 CEMIP2 RPLP2 TBC1D32 KMT5B ARHGAP12 KIZ RABGEF1 TOMM20 CTNNA1 RPL11 DCBLD2 ITGB5 LPP DST GOLGA4 NEK1 FEZ2 APLP2 EIF2S2 EXT1
TMEM87B WSB1 EGR1 KLF12 PTP4A2 SCYL2 VBP1 EIF5B TLN1 ADM TMED3 ATP6V0A1 CDK17 MACF1 SRSF11 SYNJ2 BOD1L1 NFE2L2 GMDS RRBP1 LRRC69 IL1RAP WHRN DNAJA1 RSRP1

Decreased expression (100):
- GAPDH (glyceraldehyde-3-phosphate dehydrogenase)
- ZC3HAV1 (zinc finger CCCH-type containing, antiviral 1)
- ITCH (itchy E3 ubiquitin protein ligase)
- GNAS (GNAS complex locus)
- DPYD (dihydropyrimidine dehydrogenase)
- NEDD4 (NEDD4 E3 ubiquitin protein ligase)
- ZFAND3 (zinc finger AN1-type containing 3)
- MBNL1 (muscleblind like splicing regulator 1)
- IMMP2L (inner mitochondrial membrane peptidase subunit 2)
- MTHFD1L (methylenetetrahydrofolate dehydrogenase (NADP+ dependent) 1 like)
- RTN4 (reticulon 4)
- NUFIP2 (nuclear FMR1 interacting protein 2)
- MED13 (mediator complex subunit 13)
- DERA (deoxyribose-phosphate aldolase)
- RBM39 (RNA binding motif protein 39)
- TAF1D (TATA-box binding protein associated factor, RNA polymerase I subunit D)
- SREK1 (splicing regulatory glutamic acid and lysine rich protein 1)
- GBE1 (1,4-alpha-glucan branching enzyme 1)
- CD44 (CD44 molecule (IN blood group))
- MAP3K5 (mitogen-activated protein kinase kinase kinase 5)
- YAP1 (Yes1 associated transcriptional regulator)
- DENND4A (DENN domain containing 4A)
- EXOC4 (exocyst complex component 4)
- YBX3 (Y-box binding protein 3)
- IFIT2 (interferon induced protein with tetratricopeptide repeats 2)
- DENND5B (DENN domain containing 5B)
- TXNRD1 (thioredoxin reductase 1)
- UACA (uveal autoantigen with coiled-coil domains and ankyrin repeats)
- OASL (2'-5'-oligoadenylate synthetase like)
- MKLN1 (muskelin 1)
- MAP1B (microtubule associated protein 1B)
- OSMR (oncostatin M receptor)
- ATF7IP (activating transcription factor 7 interacting protein)
- HSPA9 (heat shock protein family A (Hsp70) member 9)
- ARL15 (ARF like GTPase 15)
- SMURF2 (SMAD specific E3 ubiquitin protein ligase 2)
- KDM5A (lysine demethylase 5A)
- ANKRD28 (ankyrin repeat domain 28)
- ZNF638 (zinc finger protein 638)
- ZNF644 (zinc finger protein 644)
- PRH1 (proline rich protein HaeIII subfamily 1)
- VCL (vinculin)
- PHLDB2 (pleckstrin homology like domain family B member 2)
- SRPK2 (SRSF protein kinase 2)
- CAPN7 (calpain 7)
- N4BP2L2 (NEDD4 binding protein 2 like 2)
- WAC (WW domain containing adaptor with coiled-coil)
- NUP58 (nucleoporin 58)
- EHMT1 (euchromatic histone lysine methyltransferase 1)
- VEZT (vezatin, adherens junctions transmembrane protein)
- TAS2R14 (taste 2 receptor member 14)
- RANBP9 (RAN binding protein 9)
- SLC38A1 (solute carrier family 38 member 1)
- NPTN (neuroplastin)
- ASH1L (ASH1 like histone lysine methyltransferase)
- JARID2 (jumonji and AT-rich interaction domain containing 2)
- ARHGAP5 (Rho GTPase activating protein 5)
- COPB2 (coat protein complex I subunit beta 2)
- TBC1D8 (TBC1 domain family member 8)
- CBFA2T2 (CBFA2/RUNX1 partner transcriptional co-repressor 2)
- ECT2 (epithelial cell transforming 2)
- RAB1A (RAB1A, member RAS oncogene family)
- ERC1 (ELKS/RAB6-interacting/CAST family member 1)
- APBB2 (amyloid beta precursor protein binding family B member 2)
- PKM (pyruvate kinase M1/2)
- AEBP2 (AE binding protein 2)
- JMJD1C (jumonji domain containing 1C)
- UBAC2 (UBA domain containing 2)
- UBE2D2 (ubiquitin conjugating enzyme E2 D2)
- TRMT11 (tRNA methyltransferase 11)
- FBXL17 (F-box and leucine rich repeat protein 17)
- UBE2H (ubiquitin conjugating enzyme E2 H)
- DIAPH3 (diaphanous related formin 3)
- SLC36A4 (solute carrier family 36 member 4)
- LDHA (lactate dehydrogenase A)
- SQSTM1 (sequestosome 1)
- DTNA (dystrobrevin alpha)
- DNER (delta/notch like EGF repeat containing)
- SEMA3C (semaphorin 3C)
- WASHC4 (WASH complex subunit 4)
- NUP98 (nucleoporin 98 and 96 precursor)
- MED13L (mediator complex subunit 13L)
- PTPN14 (protein tyrosine phosphatase non-receptor type 14)
- ANKRD12 (ankyrin repeat domain 12)
- BCAS3 (BCAS3 microtubule associated cell migration factor)
- PALS1 (protein associated with LIN7 1, MAGUK p55 family member)
- SEMA4B (semaphorin 4B)
- RAB5A (RAB5A, member RAS oncogene family)
- AHNAK (AHNAK nucleoprotein)
- SMC4 (structural maintenance of chromosomes 4)
- BAZ1A (bromodomain adjacent to zinc finger domain 1A)
- EIF4G2 (eukaryotic translation initiation factor 4 gamma 2)
- EPC1 (enhancer of polycomb 1)
- IGF1R (insulin like growth factor 1 receptor)
- ADAM17 (ADAM metallopeptidase domain 17)
- PRG2 (proteoglycan 2, pro eosinophil major basic protein)
- EXOC2 (exocyst complex component 2)
- TM9SF2 (transmembrane 9 superfamily member 2)
- TUBA1B (tubulin alpha 1b)
- YWHAE (tyrosine 3-monooxygenase/tryptophan 5-monooxygenase activation protein epsilon)
